# Epirubicin-2.7 mg/kg in Saline-Rat-Kidney-3d

Organism: Rattus norvegicus
Source: Enrichr library DrugMatrix
Set type: genes differentially expressed in rat or human cells and tissues after a compound
Resource: https://ntp.niehs.nih.gov/drugmatrix/

Up-regulated or higher (301):
Aadat, Abcb6, Abcc6, Acaa1b, Acadl, Acadvl, Acox1, Acsm2, Adh1c, Adora1, Adra1b, Agxt2, Ahcy, Alad, Ankrd13c, Ap2m1, Apobec1, Arf5, Arfgap3, Asic3, Aspg, Atad3a, Atp13a1, Atp5mc2, Baat,
Baiap2, Bcr, Bsg, Btbd2, Btg2, Bzw1, Capn15, Cbx6, Ccn2, Ccng1, Ccr5, Cdhr5, Cdkn1a, Cdkn1c, Cdv3l1, Ces1c, Chd1l, Chst10, Cib1, Cldn3, Clk4, Cltrn, Cnn3, Comt, Cotl1,
Cox5a, Cpeb4, Cpt1a, Crem, Csad, Ctsl, Cubn, Cx3cl1, Cxcl10, Cxcl11, Cxxc4, Cyb5a, Cyp2c6, Cyp2e1, Cyp4a8, Cyp4f6, Dab2ip, Dao, Dapk1, Dcxr, Ddi2, Decr1, Depp1, Dio1, Dnajb9,
Dpp4, Dusp2, Dusp8, Eci3, Ehhadh, Eif2s1, Eif4a1, Eif5, Emc3, Enpep, Epb41l5, Epcam, Ephx1, Ephx2, Etnk1, Ezr, Faap24, Fahd2a, Fbp1, Fcgrt, Fh, Fkbp5, Fmo1, Ftcd, Furin,
Fzd5, Gadd45a, Gal, Gamt, Gc, Gclc, Gda, Gdf15, Gldc, Glmp, Glul, Glyatl2, Gnmt, Gpat4, Gpx2, Gss, Gsta2, Gstt3, Haao, Hadhb, Hand1, Hdac6, Herpud1, Hmga2, Hp,
Hpn, Hprt1, Hrg, Hspa8, Hspbap1, Ibsp, Ifrd1, Igfbp2, Igsf11, Irak2, Isca2, Isg20l1, Kcna2, Khk, Klc4, Klf9, Kti12, Lamtor1, Ldha, Lmcd1, Lrp2, Lrpprc, Macroh2a1, Mafb, Mag,
Man2c1, Manba, Map2k5, Mapk6, Med25, Mgat1, Mgat3, Mgat4b, Mgmt, Mgst1, Minpp1, Mmp2, Mpp1, Msrb1, Mtarc2, Myo9b, Nat8f3, Ndel1, Ndrg1, Nedd4l, Nfe2l2, Nfkb1, Nherf1, Nipsnap1, Nit1,
Nlrp6, Nomo1, Nptxr, Nr1h4, Nt5e, Nup155, Odc1, Oplah, Orm1, Pah, Papss1, Pbld1, Pccb, Pck1, Pcna, Pcsk7, Pcyt1a, Pde2a, Pdia3, Pdk2, Per1, Pex11a, Pgam1, Phlda3, Pias1,
Pip5k1c, Pitpnb, Pklr, Plcg1, Plec, Pmpca, Pnpla2, Pnrc1, Ppcs, Ppm1f, Psmd11, Psmd2, Psme4, Ptcd3, Ptgds, Pts, Pttg1ip, Pyroxd2, Rab11fip5, Rab17, Rapgef5, Rbbp7, Rbpms2, Rest, Retreg1,
RGD1564906, Rin2, Rpl10, Rpl10a, Rpl6, Rps15, Rps8, Sdcbp, Sert1, Sertad1, Slc16a1, Slc19a1, Slc22a12, Slc22a18, Slc22a2, Slc25a10, Slc25a25, Slc25a33, Slc25a45, Slc27a2, Slc3a1, Slc3a2, Slc4a4, Slc6a18, Slc6a8,
Slc7a7, Slpi, Smad5, Snx5, Son, Spp2, Spsb1, Sptbn1, Src, Srrm2, Srsf5, Stat3, Stmn1, Stradb, Stt3b, Sulf2, Sult1a1, Swi5, Tbc1d10a, Thnsl2, Tmem14c, Tmem150a, Tmem252, Tmem51, Tnfrsf12a,
Tnfsf12, Tob2, Tpsb2, Tpst2, Tpt1, Trak1, Tsc22d1, Tsku, Tst, Tuba1b, Txnip, Ubald1, Ube2b, UGT1A6, Unc5a, Usp2, Vdr, Vmp1, Wbp1l, Wbp2, Xylb, Ybx1, Zeb1, Zfp354a, Zfp36,
Znrf1

Down-regulated or lower (299):
Ybx3, Eif2s2, Mrps12, Tardbp, Alas2, Sod2, Grhpr, Cryab, Ndufs2, Rarres2, Pawr, Mtch2, Cops9, Tmem256, Adss2, RGD1565157, Scp2, Sumo3, LOC685548, Uqcrh, Uqcrc2, Sccpdh, Lrpap1, Inmt, Hao2,
Cox7a2l, Psph, Anpep, Gbe1, HIAT1, Nap1l4, Umod, Zfp36l1, Hsd11b2, Mrfap1, Adi1, S100a13, S100a1, Coprs, Atp5mf, Tmem204, Hmgn1, Pecr, Arid2, Thap3, Rpl39, Txn1, Canx, Ggh, Atp5f1a, Gsta3,
Tacr1, Cyb5b, Hnmt, Nudt4, Rnf5, Fuom, Pgk1, Tmed9, Ppa1, Tbca, Rps11, Ubl3, Sdhd, Atp6v1a, Arhgdib, Cox14, Cd63, Kgd4, Rbis, Chmp5, Clp1, Uqcc2, Fbln5, Akr7a3, C18h18orf32,
Tsen34, RGD1561181, Bnip3l, Id3, Cert1, Fxyd2, Krt7, Ndufb5, Akr1b1, Ndufs7, Chchd3, Mrpl18, Commd8, Ankrd10, Cstb, LOC682398, Tagln, Rps17, Selenop, Atp5f1c, Scoc, Pole4, Cmpk1, Hikeshi, Ca2,
Selenof, Rps19, Anp32a, Slc6a12, Mrps35, Atp6ap2, Atp1b1, Park7, Psma4, Psmb7, Pgrmc2, Vegfa, Cxxc5, Nrep, Aspa, Ppp1r1b, Isyna1, Ltbp4, Cisd1, St3gal6, Nudt16l1, Ndufb10, Cdc50a, Hadh, Eef1b2,
Cxcl12, Kctd6, Prdx1, Eef1g, Zfyve21, Septin4, Kdelr1, Atp5f1d, Ndufa5, Snw1, Ccdc47, Rpsa, Mcee, Mpnd, Anapc5, Sostdc1, Atp5mc1, Cops6, Slc25a30, Psat1, Igfbp5, Cd74, Marcks, Ppp1ca, L1cam,
Ndufb11, Lyz2, Mrpl16, Galnt11, Arl8b, Plod2, C13h1orf116, Acaa2, Ssr2, Mrpl42, Tspan3, Arl2bp, Mrps23, Snrnp27, Hbs1l, Tpm2, Lamp1, Prxl2b, Calml4, Serf2, Rida, Mrpl15, Mrpl53, Tyrobp, Sod1,
Glod5, Nit2, RT1-Da, C10h5orf15, Rps10, Msmo1, Anxa5, Mrps33, C13h1orf115, Hspe1, Grpel1, Pcolce, Zfp524, Cox19, Akr1a1, Ccl6, Chtopl1, Acss2, Rnasek, Zfp36l2, Cndp1, Gstp1, Rab29, Tspan12, Fn3k,
Clcnka, Pfdn5, Sub1, Defb1, Rpl21, Myadm, Psma2, Iah1, Cpped1, Bkgd, Rfx7, Tmed7, Calb1, Tff3, Hmgn3, Ugdh, Araf, Nr2f2, Micos10, Gpx3, Immt, LOC302085, Atp5po, Psmb4, Plin3,
Clic2, Ncbp1, Plau, LOC690109, Hk1, Esd, Pdcd7, St3gal5, C20h6orf136, Ndufb7, LOC103690178, Tmcc2, Trir, Crtap, Rpl23, Ciao2a, Sat2, Mrps16, LOC100910973, Rsad2, Rps20, G6pc1, Rhoa, Fads1, Lamb1,
Tmem50a, Mrpl28, Atp5mc3, Gspt1, Tfrc, Cycs, Anxa1, Mtmr6, Idh3g, Pcbp1, Sdhb, Yipf1, Ppp1r1a, Aldh6a1, Tmlhe, Vdac3, Gdi2, Mrpl41, Gtf2h5, Tns1, Fos, Pdcd6ip, Skap2, S100a4, Cdipt,
Gatm, G0s2, Ola1, Lamp2, Nr0b2, Prph, Slc35b3, Vps29, Popdc2, Mal2, Rbm39, Lamtor2, Ptpn18, Dcn, Cryz, Nnt, Wfdc2, Mpc1, Pacc1, Prdx2, Acy1, Sparc, Pabir1
